CRCGN012_HEPG2_24H:O12
Homo sapiens, Harmonizome dataset Carcinogenome Chemical Perturbation Carcinogenicity Signatures

hydrochlorothiazide 1.24 um perturbation at 24 h in HEPG2 (Carcinogenome)

Set type: small molecule perturbation
Association: gene-small molecule perturbation associations by differential expression of gene following small molecule perturbation
Measurement: gene expression by L1000 assay

Increased expression (35):
- ANO1 (anoctamin 1)
- H2BC12 (H2B clustered histone 12)
- NOSIP (nitric oxide synthase interacting protein)
- ABCC5 (ATP binding cassette subfamily C member 5)
- RRS1 (regulator of ribosome synthesis 1)
- CYCS (cytochrome c, somatic)
- NOL3 (nucleolar protein 3)
- PRR15L (proline rich 15 like)
- RAB21 (RAB21, member RAS oncogene family)
- NOTCH1 (notch receptor 1)
- CIAO3 (cytosolic iron-sulfur assembly component 3)
- GPER1 (G protein-coupled estrogen receptor 1)
- CCNF (cyclin F)
- DYNLT3 (dynein light chain Tctex-type 3)
- LPAR2 (lysophosphatidic acid receptor 2)
- MAPKAPK5 (MAPK activated protein kinase 5)
- PTK2 (protein tyrosine kinase 2)
- CHN1 (chimerin 1)
- PNKP (polynucleotide kinase 3'-phosphatase)
- MLLT11 (MLLT11 transcription factor 7 cofactor)
- NUDT9 (nudix hydrolase 9)
- P4HTM (prolyl 4-hydroxylase, transmembrane)
- NPDC1 (neural proliferation, differentiation and control 1)
- CCL2 (C-C motif chemokine ligand 2)
- HEBP1 (heme binding protein 1)
- SOCS2 (suppressor of cytokine signaling 2)
- TLR4 (toll like receptor 4)
- SMARCD2 (SWI/SNF related BAF chromatin remodeling complex subunit D2)
- MEST (mesoderm specific transcript)
- PPARG (peroxisome proliferator activated receptor gamma)
- VPS28 (VPS28 subunit of ESCRT-I)
- MRPL48 (mitochondrial ribosomal protein L48)
- JAG2 (jagged canonical Notch ligand 2)
- HYOU1 (hypoxia up-regulated 1)
- NIT1 (nitrilase 1)

Decreased expression (28):
- CCNB2 (cyclin B2)
- LDHD (lactate dehydrogenase D)
- IARS2 (isoleucyl-tRNA synthetase 2, mitochondrial)
- UGDH (UDP-glucose 6-dehydrogenase)
- GNAS (GNAS complex locus)
- HERPUD1 (homocysteine inducible ER protein with ubiquitin like domain 1)
- ADI1 (acireductone dioxygenase 1)
- DNAJA3 (DnaJ heat shock protein family (Hsp40) member A3)
- PLK1 (polo like kinase 1)
- EGF (epidermal growth factor)
- ARID5B (AT-rich interaction domain 5B)
- EIF5 (eukaryotic translation initiation factor 5)
- SLC7A5 (solute carrier family 7 member 5)
- DHRS7 (dehydrogenase/reductase 7)
- TARBP1 (tRNA guanosine 2 -O-methyltransferase TARBP1)
- FGFR4 (fibroblast growth factor receptor 4)
- ABL1 (ABL proto-oncogene 1, non-receptor tyrosine kinase)
- PEG10 (paternally expressed 10)
- ST6GALNAC2 (ST6 N-acetylgalactosaminide alpha-2,6-sialyltransferase 2)
- AZGP1 (alpha-2-glycoprotein 1, zinc-binding)
- FBXL12 (F-box and leucine rich repeat protein 12)
- PSRC1 (proline and serine rich coiled-coil 1)
- MRPS2 (mitochondrial ribosomal protein S2)
- DDIT4 (DNA damage inducible transcript 4)
- ZNF586 (zinc finger protein 586)
- WASHC4 (WASH complex subunit 4)
- HLA-DMA (major histocompatibility complex, class II, DM alpha)
- FNDC4 (fibronectin type III domain containing 4)
